A-CA-04-2009(H1N1)_0Hour_None_GSE40844
Homo sapiens, Harmonizome dataset GEO Signatures of Differentially Expressed Genes for Viral Infections

Study: GSE40844
Link: http://www.ncbi.nlm.nih.gov/geo/query/acc.cgi?acc=GSE40844
Set type: virus perturbation
Association: gene-virus associations by differential expression of gene following viral infection
Measurement: gene expression by microarray

Increased expression (300):
MAS1, MYH11, UNQ6494, C3orf62, SELENOV, ADAMTS18, SESN3, TUBB3, GTF2IRD1, LINC02880, KIAA1661, AKNA, ZNF143, COMMD6, PRO1804, OLFM4, APOF, TSEN54, TREM2, PRAME, POU3F2, SYT2, DNAH17, LINC02899, PRR13,
LACRT, RBMY1E, FLJ44715, PLAT, CSPG4P5, SALL2, RGS22, SCGB2A1, CISH, GSTA2, MMUT, TMPRSS12, CYB5R5, TMC2, EYA4, FHAD1, SPDYE7P, KRTAP13-3, MGP, LOC100130654, ABCA6, TBX21, SLC14A1, SNRPN, KCNE2,
NKAIN3, ZDHHC7, GYS2, MYH8, VASN, DIRAS1, GSTM2, CCDC142, LRRC55, LGSN, SPATA31H1, TSBP1, GOT2, ZBTB7C, RBFA, SPDYE3, BPIFB1, HSPB2, MGAT3, VCF2, OR7G3, PPP3CB, CEACAM1, LINC00421, RNF215,
RDH11, FIBCD1, DRAM1, TMOD4, UBE2QL1, PNMA6A, GPC5, SLITRK5, ATG4B, VWC2, USH2A, PHTF1, RTP3, TRANK1, ADORA3, POM121L10P, TTC39A, ESAM, CEP170, RPL23A, ANGPTL7, AUH, PMCH, CASKIN2, SELL,
CFAP161, GUCA1A, RAB43, GLI1, RGS1, CCDC93, ADGRA3, CA13, ZNF823, PPP1R18, AIF1L, TIPE3, AMOT, FNTA, STK39, FILIP1, STK32B, TDRD12, CHN2, DEFB1, NRG2, RFX1, CD96, EFNA1, TOLLIP,
GRID1, BEND5, CLEC4C, SNAP25, SCYL3, DKFZp434L192, DDI1, RIPOR1, CATX-1, MELTF, DMBT1, FAM41C, GDF3, PAX9, CAND2, P2RX4, MAGEA1, LOC100507277, PI15, FAM182B, UGT2B7, CATSPERD, LDHA, C8orf58, SPATA9,
AHCYL2, COLQ, HIC1, LOC154761, SLC13A1, PCDH20, IDNK, ARHGEF10L, MAFG, HOXA1, RBIS, CATSPERB, KRTAP4-9, SULT1C4, LRRC4C, KLHDC8A, APMAP, RSPO2, RBMXL2, TRPC7, CST9L, MOV10L1, GOLPH3L, MRC2, CP,
CA5A, SPDYE2, CPB2, LINC00326, TXNDC2, PLGLB1, NOXRED1, FNDC5, WDR25, PGCKA1, CEL, TMEM213, DET1, HERC3, METTL21C, LRIG3, KIF3C, DPEP2, RAD54L2, ALDH8A1, SNTG2, ADAMDEC1, ZBTB4, ACAT2, AFG2B,
LINC00623, ARRDC5, PRAMEF10, LDHAL6B, ARF1, HSD3B1, STXBP1, RASA1, ZNF844, ANGPT1, PRDM2, HECW1, CASR, AFF2, CACNA1D, NME2, RDH12, TAC1, GRIK1, NUDCD2, LYRM9, CNNM2, TSPEAR-AS2, MSC, TLL2,
GCKR, NDUFB4, ARHGAP42, CRY2, OVOL1, MAP2K6, AGXT, MEPCE, NFE4, CPA1, UBE2U, LOC286382, HBG2, POU5F2, UBL3, RORB, CTDSP2, SOX14, ESRP2, ERVW-1, TMEM208, NUAK2, LOC100507022, FKBPL, SLC9A9,
TEK, HCG18, SPRY1, OTX2, C1orf21, MS4A6A, PRB1, KRT82, DLX5, CREBL2, SETD5, SKINT1L, B3GALT2, SLC43A2, MAN1C1, MNX1, E2F4, SOCS3, TBC1D8B, ASIC5, CFHR4, KIAA1755, TYRP1, ABCC12, SLC45A1,
CD101, KCNV2, HELZ, SOAT2, CIMIP4, GARIN3, CLDN18, XAF1, COL6A6, PRSS35, EYA2, DCDC1, ENO2, MFAP4, SIRPG, FBXO24, ZC3H6, PNRC1, TSSK2, GSTA1, LBP, LONP2, CD160, LOC100507131, HRK

Decreased expression (300):
SERPINA10, TSC22D1, MRGPRX3, IL23A, PPP4R3B, SRF, CYP1B1, NFE2L3, DLG1, ASB17, VPS29, IFRD1, GADD45B, PIGM, CHRNA9, NKAPP1, GLYATL2, TEKT2, CCR8, WDR49, CCL25, LOC100507639, PCNA, ADI1, METTL3,
KHDRBS3, TEFM, CCN1, PTH1R, FDX1, ATF3, ZEB2, ENO1-AS1, KHDC4, RPL27A, CNTN4, BLZF1, TIMM8A, SULF1, SNAI2, CA5BP1, NBN, URB1, CDCA7, HAND2, H4C16, MOCS2, GBP7, CDC42EP3, KCNJ16,
LANCL2, ERV3-2, LOC100506700, FAM13C, RABL6, CHST15, SNORA70, FEM1C, MCM9, MIS12, MGC15885, AKNAD1, LYPD4, EBPL, BCCIP, MAPRE1, AJUBA, APOH, FAM24B, ARHGEF12, PSMD12, FLJ37035, CHST11, HDGFL3, CDC5L,
TMEM26, SAPCD1, GARNL3, LOC100128176, LINC01548, TBC1D20, CKS1B, GP2, PRPF38A, PIGC, THSD4, LYPD8, ZC3H12D, BUB3, UNC13A, ZNF311, FYB2, PLEK, SNHG12, PRG2, HTR7P1, CAPN7, DLEC1, MEAF6, KNDC1,
CWC25, ARL6, TMEM230, ATG3, LILRB2, LINC00305, SLC49A3, GALNT12, GUCA1C, GNB4, PRDM1, DKFZP547J222, PRRC2C, ATG9B, ZNF84, FMN2, SPOCD1, NAA15, IL33R, DNAJA3, COXFA4L2, RBBP9, LOC100128164, PNO1, NDUFB9,
TCTN1, LDLRAD1, GADD45A, COMMD10, SPRYD4, CDYL, LOC100130156, F2, ADAMTS6, CD70, GNL2, RTN1, KLRG2, PALS2, OSBPL9, RDX, ZIM3, THAP12, ALG10B, MAGOHB, ADNP2, ASTE1, EYS, KIDINS220, GBP1,
CD300LF, RRN3P1, CH25H, PMS1, TLR7, MRPL33, CHI3L1, LINC00598, CLEC1A, REN, TRIM44, H2AZ1, DPY19L2P3, LOC153546, ACAD8, MRPS10, INPP4B, H4C1, DPH3, PCSK1, SPATA19, H2BC15, MUCL3, SON, WNK3,
NXPH2, DPPA4, LRRK2, RPF1, ITGAE, YWHAH, LINC00525, GORAB, TBC1D3F, FABP4, SOX7, KCTD15, CHEK1, ROCK1P1, TEX26, RGS4, CCNL2, OLFM3, KANSL2, RBM39, NBPF14, RIOK1, CLVS1, HES1, SAMD4A,
SMARCE1, GLDN, ADGRE2, LOC100131170, PVT1, SNN, IL2RG, TTF1, CD1D, CALHM4, RSL1D1, SDAD1, CMAHP, TSN, PKD2L2, YARS2, RUNX1-IT1, SNX5, CDC16, CFHR5, CENPL, PRUNE2, SYCP2, TACC2, PCDH15,
VWA5B1, JRK, COCH, DNAH14, RHD, ANKRD11, FAM217B, DDX18, CXCL5, ZNF670, TSEN15, CHAC2, TSLIG2, ENOPH1, RHOBTB3, PRO1082, LUM, TENT4B, NUP160, SLC6A15, S1PR3, TTC14, ADAM5, SEMA3D, IL34,
FAM133A, CCNE2, CCNL1, MB21D2, COX10, TRA2A, SERPINB2, SUGP2, ADAM12, ELF1, ATAD3B, DDHD1, SFXN5, DPYS, VN1R2, SEC62, TSPYL6, MC4R, CDR1, LRPPRC, BMPER, KCNK17, PAN2, CWC22, LOC100130417,
ADD2, LYZL2, TERB2, NEDD1, LTB, PRPF19, BECN1, MRPS23, SYT8, PRKG1, SERTAD4, PPIB, HASPIN, CALCR, LYRM2, MRNIP, IDI2, DNAJC17, DMAC2L, NBPF3, MYOC, TFB2M, TLL1, COPS5, RNASEH1
